Gene list: CPC012 VCAP 24H-BRD-K68588778-10.0
Species: Homo sapiens
Database: Enrichr library LINCS L1000 Chem Pert
Set type: genes differentially expressed after treatment with a drug or compound
Resource: https://clue.io/

Up-regulated or higher (29):
- AKT1 (AKT serine/threonine kinase 1)
- AMBN (ameloblastin)
- ANAPC5 (anaphase promoting complex subunit 5)
- ASRGL1 (asparaginase and isoaspartyl peptidase 1)
- CD55 (CD55 molecule (Cromer blood group))
- CDC5L (cell division cycle 5 like)
- CDHR1 (cadherin related family member 1)
- CDKN2D (cyclin dependent kinase inhibitor 2D)
- CIB2 (calcium and integrin binding family member 2)
- CROCC (ciliary rootlet coiled-coil, rootletin)
- CSGALNACT2 (chondroitin sulfate N-acetylgalactosaminyltransferase 2)
- EIF1AX (eukaryotic translation initiation factor 1A X-linked)
- FBXO9 (F-box protein 9)
- GAR1 (GAR1 ribonucleoprotein)
- GJD2 (gap junction protein delta 2)
- GNL3L (G protein nucleolar 3 like)
- GRID2 (glutamate ionotropic receptor delta type subunit 2)
- GRIP2 (glutamate receptor interacting protein 2)
- GUF1 (GTP binding elongation factor GUF1)
- GYPA (glycophorin A (MNS blood group))
- HSPH1 (heat shock protein family H (Hsp110) member 1)
- NR2E3 (nuclear receptor subfamily 2 group E member 3)
- PPARG (peroxisome proliferator activated receptor gamma)
- PRG4 (proteoglycan 4)
- PSMA7 (proteasome 20S subunit alpha 7)
- RBM15B (RNA binding motif protein 15B)
- SNCA (synuclein alpha)
- SORBS3 (sorbin and SH3 domain containing 3)
- UBR5 (ubiquitin protein ligase E3 component n-recognin 5)

Down-regulated or lower (22):
- KYAT3 (kynurenine aminotransferase 3)
- ALG12 (ALG12 alpha-1,6-mannosyltransferase)
- CIAPIN1 (cytokine induced apoptosis inhibitor 1)
- SNHG20 (small nucleolar RNA host gene 20)
- GJB3 (gap junction protein beta 3)
- CCND2 (cyclin D2)
- MYL9 (myosin light chain 9)
- GMFB (glia maturation factor beta)
- CCDC144A (coiled-coil domain containing 144A)
- DLEC1 (DLEC1 cilia and flagella associated protein)
- IKBKB (inhibitor of nuclear factor kappa B kinase subunit beta)
- PRR5 (proline rich 5)
- CCL8 (C-C motif chemokine ligand 8)
- NRIP3 (nuclear receptor interacting protein 3)
- GUCY1A2 (guanylate cyclase 1 soluble subunit alpha 2)
- ADAM17 (ADAM metallopeptidase domain 17)
- ECEL1 (endothelin converting enzyme like 1)
- TMEM131L (transmembrane 131 like)
- APEH (acylaminoacyl-peptide hydrolase)
- IFNA14 (interferon alpha 14)
- CDK10 (cyclin dependent kinase 10)
- MSH6 (mutS homolog 6)
